Organism: Homo sapiens
Source: Enrichr library LINCS L1000 Chem Pert
Set type: genes differentially expressed after treatment with a drug or compound
Resource: https://clue.io/

Up-regulated or higher (63):
KCNS3 MAP2K2 LOX ZNHIT1 ZNF93 TCF12 GYG2 ADGRG1 WSB2 MEIS3P1 C1orf35 DPF2 CYP51A1 POLR1HASP ZNRF4 NCR3 MT1G ZNF84 POU3F2 RTN3 ADAM10 C2CD5 SNHG20 AHCYL2 DTL
PRAF2 CD40 TALDO1 CEP72 FAM234B ARIH1 TAF6 HUS1 LMX1B ITGB5 DTNA ZPBP ZNF839 NPAS2 ZRSR2 SERPINA6 WNT7A CYP2W1 NBR1 TANC2 CPN2 ATP6V0E1 ALG12 MTMR7 TM4SF1
HAVCR1 INF2 NFIB LAT2 KCNK5 CEP104 PLA2G15 PATJ IGKC IL16 ZP2 SLC14A2 NUDT2

Down-regulated or lower (30):
- ABCF3 (ATP binding cassette subfamily F member 3)
- AKAP8 (A-kinase anchoring protein 8)
- AMZ2 (archaelysin family metallopeptidase 2)
- ANKRA2 (ankyrin repeat family A member 2)
- APOC4 (apolipoprotein C4)
- ASGR2 (asialoglycoprotein receptor 2)
- B3GALT1 (beta-1,3-galactosyltransferase 1)
- BRCA2 (BRCA2 DNA repair associated)
- CCDC81 (coiled-coil domain containing 81)
- CEACAM5 (CEA cell adhesion molecule 5)
- CMAS (cytidine monophosphate N-acetylneuraminic acid synthetase)
- DKC1 (dyskerin pseudouridine synthase 1)
- DNAI2 (dynein axonemal intermediate chain 2)
- DPY19L2P2 (DPY19L2 pseudogene 2)
- DYNC2LI1 (dynein cytoplasmic 2 light intermediate chain 1)
- ENO1 (enolase 1)
- ESS2 (ess-2 spliceosome associated protein)
- FAM120A (family with sequence similarity 120 member A)
- FOS (Fos proto-oncogene, AP-1 transcription factor subunit)
- GNPDA1 (glucosamine-6-phosphate deaminase 1)
- HADHA (hydroxyacyl-CoA dehydrogenase trifunctional multienzyme complex subunit alpha)
- HEBP1 (heme binding protein 1)
- HLF (HLF transcription factor, PAR bZIP family member)
- HLTF (helicase like transcription factor)
- IDH2 (isocitrate dehydrogenase (NADP(+)) 2)
- MIR9-1HG (MIR9-1 host gene)
- NMT1 (N-myristoyltransferase 1)
- TBP (TATA-box binding protein)
- TM9SF3 (transmembrane 9 superfamily member 3)
- UBE2J1 (ubiquitin conjugating enzyme E2 J1)

Set: CPC018 A549 6H-fananserin-10.0
